Organism: Homo sapiens
Source: Enrichr library Table Mining of CRISPR Studies
Set type: hits from tables of published CRISPR screens

Genes (223):
AASDHPPT, ABCC1, ACP3, ACP4, ACS, ADA, ADK, AIS, ALDH7A1, ALKBH1, ALLC, ALR, ALX, AMN, AMPH, ANPEP, AR, ARAF, ARNT, ARSB, ARSC2, ASPA, ASPS, ATIC, ATP5IF1,
B3GALNT1, BAX, BCR, BDM, BEX3, CAVIN4, CBL, CCL7, CDD, CFB, CLPB, CLPP, CLPS, CLPX, CNDP2, COL8A2, CRL, CSTA, CTSH, CUTA, CUTC, CXCL1, CXCL13, CXCL9, CYBB,
DCD, DEDD, DERA, DGKA, DLD, DNAJB6, DSCR4, DUT, EDA, EDC3, EEFSEC, ENAH, ERV3-1, FADD, FBN2, FBP1, FDX1, FES, FICD, FLII, FPR1, FRZB, FUOM, FXN, GALK1,
GALM, GATB, GATC, GCAT, GCL, GGT, GLCE, GLK, GLTP, GLUL, GMDS, GPT, GRHPR, GSS, GTF2H5, GZMB, HCP, HCR, HPT, HSCB, HTR1D, HYI, HYPF, IAP, IDNK,
IMMT, ISCU, KDM3A, KLK4, LARS1, LDHA, LHR, LINC01554, LIPB, LPP, LRP, LRRC32, MAGEA3, MAK, MAPK8IP3, MCAT, MCHR2, MEP1A, METTL2B, MICC, MICF, MPL, MSRA, MTR, NAA10,
NAGS, NAPB, NAPG, NDK, NFIC, NFS1, NTRK1, NUDC, OGG1, OGT, OPN1SW, PAFAH1B1, PAQR7, PDHX, PDXK, PEPB, PEPD, PEPE, PNP, POLB, PPIA, PPIB, PPIC, PPID, PPP4C,
PRKG1, PROC, PROS1, PRPF40A, PRPF40B, PTA, PTCHD3, PTH, PURA, PURB, RAD51, RARA, RBFA, RBKS, RELA, RELB, REM1, RIT1, RPE, RPIA, RPS6KA3, RTCA, RTCB, SAP30BP, SDHA,
SDHB, SDHC, SDHD, SERPINA1, SERS, SETD2, SGCA, SGCB, SGCE, SGSH, SLC26A2, SLC26A3, SMDT1, SMF, SMG, SOX3, SPAG9, SPEG, SPR, SRA, SSB, STX8, TBX22, TDH, TFPI,
TGT, THRA, THRB, TP2, TP53INP2, TPO, TREH, TRG, TRIM54, TTK, TXNIP, TYRP1, UBR5, UGD, UNG, UPP, UTP25, VPS13A, XK, XYLB, YBEY, YBX3, YRDC

Gene list: Supplemental, PMC5464397 (Tablesupplemental)
Study: PMC5464397
